Organism: Homo sapiens
Source: Enrichr library RNAseq Automatic GEO Signatures Human
Set type: genes differentially expressed between conditions of a GEO RNA-seq study

Up-regulated or higher (250):
CERS6, AURKB, DGKH, FANCL, KNL1, CLEC2D, KIF4A, MYBL2, TOX, STMN1, ICOS, UHRF1, PLPP1, NIPAL4, POLR1E, HELLS, CCNB2, SARNP, TOX2, ETV1, SYNGR3, MAD2L2, RANBP1, GLDC, GTSE1,
PTMS, GINS1, CXCL13, TYMS, PTPRN2, KIF15, PPM1G, TRIM8, GPR137B, INPP1, GPD2, LAG3, MTMR8, NSD2, DHFR, TSPAN5, BACC1, ZNF282, AHI1, NEMP2, NFIL3, ZNF79, IP6K2, PRKAR1B, CAMK1,
MELK, CCDC141, CSTF2, TTC24, HASPIN, SCCPDH, WHRN, C8orf76, MCM5, ADCY3, HMGB2, ASF1B, LIMS1, TNS3, HECTD2, NDFIP2, TNFRSF18, KRT86, DUT, BTNL8, RFX7, UBR7, NUSAP1, FKBP1A, RBPJ,
TIAM1, PKMYT1, EZH2, RAD51AP1, NAALADL1, PDCD1, CD82, MCM3, ASPM, FANCD2, PAM, ARL3, FANCG, NUDT1, CLECL1, ZC3H12D, SMC2, TP73, FAM3C, SLC2A8, CHAF1A, SIRPG, TTBK1, FAIM2, LMCD1,
PCED1B, ZC3H12C, DIAPH3, VCAM1, SERP2, IFI27L1, ZWINT, GAPDH, GALNT2, TWF2, TCF19, ATP8B4, TTN, FEN1, CHN1, TIMMDC1, TIGIT, METTL8, ITGA2, CDK1, SGPP2, MAD2L1, IKZF4, CENPM, BARD1,
UBE2T, C12orf57, SNX9, MCM2, SGO1, CENPN, CLSPN, BUB1B, DNPH1, PDLIM7, BIRC5, VDR, CD27, ANKRD35, ADAT2, NHS, E2F1, GALNT1, TNFSF4, CKS1B, RGS1, TIMELESS, EVC, SHCBP1, TNFRSF9,
AKAP5, CERS5, GINS2, SEC11A, IGFLR1, PHLDA1, BATF, E2F2, RMI2, CLTA, TRAF5, NEIL3, DYNC2I2, CBX5, AGMAT, NCAPH, CKAP2L, REEP2, CENPU, HAVCR2, PPM1M, PCNA, FAM3C2P, NCS1, TMPO,
CD2BP2, MYO7A, MACROH2A1, GOLIM4, SMC4, NR5A2, SNRNP25, TK1, GEM, RAB3GAP1, ADPRH, SECISBP2L, PTPRJ, RRM2, SRGAP3, PRDM1, SNAP47, PITPNM2, ATXN1, SPC25, PHTF2, AFAP1L2, CXCR6, LAYN, ARHGEF12,
RAB27A, SEMA4A, STAMBP, CPNE2, ZBED2, RACGAP1, RAD51, PLAGL1, VSIG10, TOP2A, PARK7, PLK4, SPRY1, ENTPD1, CDT1, LYST, NAB1, GFOD1, CD109, DSN1, ACP5, MCM7, SHC4, CTLA4, TIAM2,
MYL6B, GGH, SARDH, RP11-493L12.6, PCLAF, AGFG1, ANKS1B, SLC25A46, FUT8, YPEL2, RUNX2, ESCO2, INPP5F, TTYH3, PGAM1, COPRS, STAM, BBS7, TBC1D4, HMGB1P5, DIXDC1, CDCA8, RP11-424C20.2, MSI2, MKI67

Down-regulated or lower (250):
MAPK1, MGAT5, FGR, MED29, TRAM2, PZP, TJP3, PHLDB3, SMIM14, FAM177A1, C1orf162, SNRK, S1PR1, YBX3, PLEKHG3, ZNF652, MYC, FEZ1, GCSAM, FAM231D, IER2, SLC2A3, IFNGR1, BCL9L, KLRA1P,
MPP7, NFIA, TRIM44, PALS2, ACSS2, DYNLT3, CYB561, ETV3, DHRS3, SGCE, BEX2, EXOC6B, GCLM, KIAA1958, PHF1, MCUB, PDGFB, MSX2P1, TANC2, PLCL2, SMAGP, STK38, TAMALIN, SBF2, LSR,
TSC22D2, RP11-108M9.5, TSHZ1, PHF20, SLCO3A1, PLCG2, AGPAT4, BBS2, MAFF, ITGAM, EEF1A1, LPCAT1, PSEN2, PATJ, CA5B, TC2N, CAMK2G, PLXDC1, WHAMMP2, DENND5A, CCR7, GATA6, SEMA4C, GSAP, H2AC19,
KLRF1, S1PR5, NR3C2, ADRB2, FOS, RUNX3, GPR132, KLRG1, ANXA1, PTGDR, ZNF276, TLE4, KDM7A, TUBA4B, PABPC1, PLEK, NCAM1, STAT4, CLU, AGTPBP1, PIAS2, ANKEF1, DPYD, SLC4A4, CRYBG1,
LEF1, PDLIM1, ATM, ICAM2, IL7R, BEX5, GALNT3, NSG1, KDM4C, GOLGA6L9, KLF3, FXYD7, GNG7, TGFBR3, VSIR, ZBTB10, ENPP5, WNT1, FLT3LG, TCF7, PITPNC1, SOCS1, SELL, CD55, DDIT4,
STX3, IMMP2L, RP11-763B22.3, DRC9, DDX21, FER, ITGA5, SAV1, AHNAK, ZFYVE9, RASSF3, SORBS3, PXN, RAP2B, NT5E, C1orf21, TNRC6C, TGFBR1, FLOT1, CDKN2D, RIPOR2, TMEM256P2, IL18BP, OFD1, TAGLN2,
PIK3R1, SORL1, DOCK9, TPRG1, SPINK2, SLC44A1, PDZD4, LDLRAP1, FCMR, VSIG1, ZSWIM5, UBE2Q2, SESN1, IL5RA, RNF144A, RMDN3, NOL4L, CTB-133G6.1, EPHA4, JAZF1, TIPARP, LRATD2, RRAS2, STAG3, SH2B3,
LGR6, DHRS1, ADAMTS10, RNF138, FGFBP2, AMIGO1, SCML4, ZFP36, RIPK2, CHMP1B, CXCR5, RHOQ, PGRMC2, GPR183, PTPRM, EPB41, ADD3, CCDC112, APBA2, TUBA4A, C9orf72, P2RY8, MIR9-1HG, DRC2, SH2D3A,
KCNA3, RNF168, PRNP, RIMKLB, RPL3, SC5D, MYO6, TMEM63A, TRPC1, SGK3, CFH, TMOD2, UST, CUX1, RARA, MYADM, TNF, TGFB1, MS4A1, ACSL6, ITGA6, AL078584.1, DHCR7, ARHGAP12, GADD45B,
ERGIC1, BAZ2B, PRKCI, LMNA, HHAT, RASGRP2, FAM169A, DSTN, TMCC3, RASA3, A2M, FCGR3A, PLAC8, NUGGC, CDC50B, MID2, KLF2, TES, SSH2, CSKMT, LPGAT1, MYBL1, CLMB, ABCA5, PLCB1

Gene set: Und Pd-1 Pool Predictive GSE99531 2
Study: GSE99531
